HSD17B10
Homo sapiens, Enrichr library LINCS L1000 CRISPR KO Consensus Sigs

Set type: genes differentially expressed after knockdown, knockout, mutation or overexpression of the named gene
Resource: https://maayanlab.cloud/sigcom-lincs/#/Download

Up-regulated or higher (239):
RAI14, ALDH2, TRIM22, IVNS1ABP, SCNN1A, IL27RA, RGCC, RNF43, SOS1, AURKB, GRP, CDH17, CHST11, ZNF423, ARHGEF3, BRD4, GALNT6, COL11A1, TMPRSS2, G0S2, TYMS, SST, NUDT4, RNF38, LEF1,
SMCHD1, CEMIP, MDK, TMEFF1, UXS1, AZU1, METTL9, ACSL5, AIDA, LY96, STOML2, ANP32E, LRRC15, AGRN, SH3TC1, NINL, MECOM, FABP6, HMGA1, VDAC1, VIL1, NPY, NFE2L3, CLNS1A, STK24,
SIRT3, REG1B, GULP1, DPEP1, AOC1, ITPR3, PGGHG, RSAD2, LGALS3BP, PSAT1, ITGA6, DDR2, MMP1, GNPTAB, MUC13, IFT57, EIF3A, SEC31A, CASP10, TKT, ISG15, HOXD1, CXCL10, MYRF, CD1D,
WNK1, GPA33, CIAO3, UBE2E3, SLC35E2B, ZEB1, AKR1C3, PIDD1, CD46, PCM1, LPIN2, ENO2, DLC1, TSPAN8, NEFH, ASNS, ECPAS, TNFRSF1B, BMP4, COL18A1, ADA2, PAK1, BEX1, KRCC1, SVIL,
CTSE, ATP10B, MERTK, PRNP, CHAC1, ARG2, CXCL11, IFI44L, ETS2, NID1, GLG1, PDGFRA, BST2, CCL20, FAM120A, YES1, MMP11, ELANE, LGR5, SCO2, IARS2, CDC42EP3, HLA-B, PKP4, GGH,
ANKRD11, GLOD4, CFB, AKAP8L, LUM, RPS4Y1, CCNG1, GCNT3, HBEGF, ZDHHC11, ALB, CD55, HOXB6, TXLNA, OLFM4, LYPD1, SEMA4D, ANXA3, PTGIS, ESR1, CCP110, TMC5, PGD, MOXD1, NDC80,
XPOT, RAG1, USP7, PDCD10, MX1, MMP3, JCHAIN, FGFR1, OAS1, FABP1, CERK, CLTA, PAGE4, IFI44, FZD6, SLC12A7, ENOPH1, CNBP, MME, MELK, EXOC5, EPCAM, DMTF1, SI, HTR2B,
SERPINA1, MGAT4B, ZFP36L2, STAT1, CLIC5, PLAC8, LSM5, DCN, STEAP1, GNAS, DUOX2, REG1A, HLA-F, SERINC5, NELL2, CTSZ, PNN, CLEC2B, S1PR4, GAB2, POLE2, HSPG2, LTB, FBLN1, GIMAP4,
CXCL14, SPINK1, GSDMB, FAP, COL16A1, IFI16, BTG3, CYTH1, NAV2, PIP5K1B, HLA-C, PIEZO1, SULT1C2, CCN2, SNAP25, HERC5, IFIT1, NXN, OAS3, PRKCA, PCP4, GNA11, SUN1, SEMA3B, JAG1,
TWSG1, GOLGA8A, LGALS2, ID1, PLAT, C2CD5, CHEK1, CRISPLD2, IL13RA2, MYH10, GIMAP6, PRDX2, PCMTD2, MX2

Down-regulated or lower (244):
ACKR3 ACTA1 ADAMTS1 AHNAK2 ALCAM ALDH1A3 AMACR AMIGO2 AQP1 AQP3 AQP4 ARHGAP29 ARL4C ATP8B1 BAALC BASP1 BBOX1 BPIFA1 C3 CA12 CALR CASP2 CCL18 CD14 CD163
CD81 CD84 CDH2 CDK14 CHI3L2 CHL1 CHP1 CHST7 CLDN10 CLEC3B CLU CNOT4 CNR1 COBL COG7 COMT COXFA4L2 CP CPS1 CRYAB CSRP2 CST6 CSTA CTNNB1 CTSD
CXCL12 CXCL5 CYB5A CYP2A6 DAB2 DBI DCLK1 DHRS2 DIO2 DLK1 DNAJB4 EIF2S3 EIF5A ELF5 FABP7 FAM107A FCGR2B FGB FGF1 FJX1 FMO3 FOXC1 FOXD1 FTO GAL
GALNT1 GATM GFAP GLA GLDC GPM6A GPM6B GPRC5A GPRC5C GTF2H3 HERPUD1 HILPDA HMGCS1 HMGCS2 HNRNPL HOMER3 HOPX HP HSD17B10 HSD17B7 HTRA1 IGFBP4 IL18 INHBB INSM1
ITM2A KMO KRT10 KRT14 KRT17 KRT23 KRT5 KRT6A KRT6B KRT7 KYNU LAT2 LIMCH1 LITAF LPAR1 LTF LYPD3 MAFB MAGT1 MAN1C1 MAP7 MB MEF2C METRN MFAP3L
MGLL MMP9 MPHOSPH8 MS4A1 MS4A4A MSMO1 MT3 MYBPC1 NCALD NDRG1 NDRG2 NEBL NFAT5 NNMT NPIPB3 NPR3 NRCAM NXT2 OSMR PADI2 PDLIM3 PER2 PERP PHACTR1 PHLPP1
PI3 PIGB PIP PKM PLAGL1 PLCG2 PLK1 PLOD2 PMP2 PMP22 PPP1R3C PRDX1 PRKACB PROM1 PRPS1 PTHLH PTK2 PTK2B QKI RABAC1 RARRES1 RASGRP3 REL RFTN1 RGS13
RNF125 RNF167 RRAGD S100A2 S100A8 S100A9 S100P SAT1 SCARA3 SCGB1D2 SCGB2A2 SDC2 SDF2L1 SELENOP SERPINB2 SERPINB5 SERPINE2 SERPING1 SETBP1 SIX2 SKAP2 SLC12A2 SLC15A2 SLC17A5 SLC1A2
SLC1A3 SLC2A10 SLC39A8 SLC4A4 SLN SLPI SOBP SOX9 SPINK2 SSBP2 SSR3 SWAP70 SYNE1 TENT5A TF TFF3 TFPI TGFBI TGM2 THBD TIMM22 TMEM45A TMSB15A TMT1A TNC
TPBG TRIM29 TRMT2B TSC22D2 TTN TTYH1 TYROBP UGT2B28 UPK1B VAV3 WASL WDR7 WWOX XYLT1 ZBED2 ZNF226 ZNF264 ZNF652 ZNF91
